Gene set: Runx1 KO mouse GSE40155 sample 1492
Species: Mus musculus
Database: Enrichr library Gene Perturbations from GEO
Study: GSE40155
Set type: genes differentially expressed after knockdown, knockout, mutation or overexpression of the named gene
Resource: http://www.ncbi.nlm.nih.gov/geo/

Up-regulated or higher (321):
LOC100044627, Rpl19, Slc24a3, H2bc13, Csf3r, Elf1, Fermt3, Igtp, Xbp1, Ank, Cbfa2t3, Capn2, Ccnd3, Rap1b, H3f5, Tgm2, Tapbp, Gp5, Arhgef3, Rasa3, B2m, Man2b1, Srsf4, H2-Eb1, Arhgdib,
Stx3, Vars1, Marchf7, Dock2, Fut8, Dtnbp1, Rbm7, Il10rb, Rab11b, Fam117a, Ighg, Itgb2, Hsd3b7, Igh-VJ558, Hmga2, Casp1, Pdzk1ip1, Dnajb9, Mapk3, Mboat7, Pnrc2, Mtmr9, Hectd1, Serpina3g, Gimap4,
Rpl38, Apoe, Dars1, Cd52, Rsu1, Mki67, B230219D22Rik, Ccni, Gsto1, Tmem71, Gm12508, Cd48, Jund, Lbp, Gpbp1, Arap1, Dennd5a, Ncor1, Pcbp1, Tmem185b, Rps26, Vim, Pip4k2a, Gpr65, Git2,
Tgfbr2, Tek, Plscr1, Eif4a2, Saraf, Eif2s3y, Tal1, Plxnc1, Arpc2, Mknk2, Zfpm1, Rnf130, Dazap2, Gimap6, Esyt1, Hk1, Nckap1, Ist1, Ifi209, Copa, Muc13, Lgals9, Ssr3, Eng, Iigp1,
Pafah2, Gm10709, Treml1, Kctd12, Tcn2, B4galt1, Gng11, Nt5c3, Vps28, Sash3, Ccng2, Gbp2, Col4a1, Fos, Ccl9, Nrros, Rps5, Mllt3, Cltc, Zmynd8, Psat1, Cd93, Spen, Pole, Plek,
AW112010, Ccn3, Acvr1b, Adipor2, Nefh, Ucp2, Slc22a3, Gm6402, Rere, LOC100503055, Lyl1, Itprid2, Myc, Prpf8, Lrp10, Tm6sf1, Gclm, Gyg1, Rnpepl1, Adgrg1, Abcg2, Scamp3, Gdpd3, Pde4b, Actg1,
Ap3s1, H2-Aa, Xpo6, Tjp1, Deptor, Gng10, Ep400, Jak3, Dusp1, Slbp, Srgn, Hsd17b11, Tgtp1, Tmbim1, Ifi47, Hlf, Kmt2a, Igkv6-23, Fcgr3, Rpl11, Spns2, Tpst1, Selenot, Ptprc, Entrep3,
F2r, Cnr2, Crlf3, Dnmt1, Trim47, Adgrl4, Cited2, Plgrkt, Ski, Cnot1, Actn4, Prdx4, Cic, Rack1, Il15, Trappc2, Mrtfa, Csgalnact1, Tspan14, Csnk1d, Slfn2, Tln1, B3gnt2, Pml, Btk,
Tmem176b, Gimap3, Srm, Nedd4, Igkv8-30, Ctdnep1, Tor4a, Ifitm3, Pim1, Ptpre, Fhdc1, Cish, Pgap4, Cyrib, Lcp2, Rpl23a, Rela, Meis1, Edem2, Kit, Tfec, Stat3, Lbr, Dapp1, Snx3,
Dpf2, Gm10923, Rbms1, Ppbp, Uqcrfs1, Sox6, Tpt1, H2-DMa, Zfp871, Rpl26, Cotl1, Rgs18, Zyx, Sell, Ly6a, Scamp1, Ctla2b, H4c3, Ctla2a, Tpst2, Gbp7, Igkv6-15, Csf2rb2, Tgfb1, Esam,
Selenop, Ptpn12, Tmsb4x, Pde2a, F13a1, Rps10, Ppp4c, Stat1, Pfn1, Nfkb1, Itga6, Mbnl1, Fam174b, Evi2b, Gata2, Coxfa4, Cpa3, Rgs19, Rps6ka1, Sult1a1, Slc4a7, Dync1i2, Inpp5b, Mmp2, Septin9,
Ptgs1, Ifitm2, Wasf2, Ms4a6b, Gimap1, Rps27rt, Cst3, Pdcd4, Ankrd13a, Jak1, LOC433053, Jchain, Dgkz, Slc12a6, Krt80, Ddx3x, Creg1, Itga2b, Cbfb, Gm10335, Kmt2e, Zfp36l2, Col4a2, Furin, Klf9,
Hacd4, Polr2m, Clec4e, Lmo2, Tmem176a, Runx1, Plekho2, Nucb1, Mpo, Mapkapk2, Arid1a, Cd74, Dync1h1, Cdc42se2, Cd81, Gm4076, Efr3a, H2-Q6, Ripor1, Ythdf2, Hnrnpul1

Down-regulated or lower (279):
Ccdc90b, Apex1, Prdx2, Ahsp, Ufsp2, Selenoh, Snrpd2, Gmnn, Dntt, Nme1, Pgls, Ttc13, Chdh, Nkg7, Ufc1, Tkt, Zmat2, Gtf3c4, Tbxa2r, Ndufb6, Eef2, Impdh2, Exosc7, Hmgn5, Klf1,
Dynll1, GM6453, Fbl, Snu13, Hmgcs1, Polr3h, Adnp, Mrpl18, Lrrc40, Hars1, Rpl15, Rars1, Sec24d, Aprt, Tomm5, Hmgb3, Cnbp, Acot1, Cox6c, Sirt3, Chordc1, Rpl22l1, Ndufs3, Mrps33, Syce2,
GM3601, Mrps28, Tuba1a, Cdk5rap3, Hhex, Gtf2f1, Pbdc1, Dmac1, Cep19, Serpinf1, Dnajc9, Ldhb, Mif, Cks2, Hells, Psmd2, Haus4, Grpel1, Ndufs6, Mrpl24, Pisd, Eif3g, Ear2, Rpn1, Dtd1,
Slc25a53, Lyar, Ei24, Zfp955a, Smarcc1, Fxn, Gm6788, Cct6a, Ranbp1, Xist, Rps2, Hspd1, Rbmxl1, Ndn, Rpl17, Odc1, Flt3, Aldh1a1, Fsaf1, Itih5, Rps6-ps4, Rangrf, Pdha1, Flna, LOC100503721,
Lgals1, Hspe1, Pfdn6, Myl6, Cct3, Cox5b, Ppp1r14b, Dexi, Med10, Cd72, Hpf1, Cycs, Ddb1, Mcm4, Nap1l4, Emb, Psmd14, Mcm7, Gm2710, Ezh2, Gnl3, Arpc5l, Dctpp1, Gga2, Pgrmc1,
Mpeg1, Myg1, Emp1, Fkbp3, Osbpl1a, Myl10, Nudt1, Pdcd5, Aqp9, Psmb5, Hemgn, Hdac1, Eif4b, Ndufv1, Npc2, Tpi1, Lsp1, Dipk1b, Sars1, Psmc2, Nsfl1c, Phb2, Atad3a, Trpv2, Ipo7,
Ffar2, Smim14, Ube2e1, Cdc123, Cox4i1, Eef1g, Gm8096, Lck, Cacybp, Timm10, Abracl, Anp32b, Gm6793, Cdv3, Ltb, Gm7536, Rpl36, Rilpl2, Acadvl, Ca1, Hsp90ab1, Bex6, Rtp4, Rpl28, Mthfd1,
Il1r1, Anxa2, Higd2a, Gins1, Ubtf, Slc25a4, Fbp1, Gcsam, Cyc1, Pglyrp2, Nme2, 1810009A15Rik, Arap2, Ptma, Nudc, Serpinb1a, Bex1, Dnajb1, Rbbp7, Rexo2, Romo1, Gm11847, Ddx1, Slc39a1, Samm50,
Ngp, Mlec, Psmb3, B3gnt5, Xrcc6, Ptprcap, Gar1, Glod4, Mrpl12, Il18, Luc7l3, Ear12, Rps16-ps2, Ung, Hnrnpu, Ddx4, Cct7, Ndufb8, Naxe, Zbtb7a, Ahcy, Vcp, Fdx1, Notch1, Ppa1,
Adh5, Msl2, Crip1, Rida, Use1, Bag1, Lsm8, Paip2, Oaz1-ps, Hmgn1, Pebp1, Macroh2a1, Fabp5, Ctsl, Ubac1, Snhg8, Laptm4b, Npm3-ps1, Magoh, Erh, Ndufa9, Nucleolin, S100a4, Hmgxb4, Timeless,
Malat1, Tmem98, Cdk4, Mcm5, Dusp16, Gcsh, Blmh, Ndufa1, Park7, Slc39a6, Arl3, Wdhd1, Pgk1, Polr2l, Asns, Idh2, Stmn1, Ppan, LOC100045848, Tmem160, Eef1e1, Phgdh, Nop56, Gm8225, Nudt16l1,
Cox5a, Ctss, Kars1, Kcnn4
